LJP005 HS578T 3H-GSK-690693-10
Homo sapiens, Enrichr library LINCS L1000 Chem Pert

Set type: genes differentially expressed after treatment with a drug or compound
Resource: https://clue.io/

Up-regulated or higher (64):
ABAT ACOT13 ADAM28 AKR1C3 APLP2 ASPN C3 CA12 CCN2 CDH3 CDKN1B CEBPD CFB CFI CLU COL14A1 CPE DNAJC12 DNPH1 DPYSL3 DUSP6 EGR1 ERAP2 ESR1 EXOSC4
FILIP1L FKBP1B FRZB GDE1 GPC4 GPER1 GUCY1A1 LAMP2 LAPTM4B LOC100505650 LTA4H MANSC1 MAP2K5 MAP7 MMP9 MPZL2 PCSK6 PDE1A PITPNC1 PRDX2 QPCT RGS5 RNF130 RPS6KA1 SCG2
SERPINA1 SERPINA5 SERPINE2 SFRP4 SNX10 ST6GAL1 TMT1A TPD52 TPSAB1 TPSB2 TSC22D1 TSPAN7 VAV3 XIST

Down-regulated or lower (61):
SUV39H1, PDGFA, CDKN1A, CSNK1E, CYTH1, LTF, EPAS1, CBLB, SRGN, IGFBP4, S100A9, CHIC2, F13A1, BTG1, MARCKS, TBP, HMOX1, RUNX3, NKX3-1, AQP3, ETV5, GABRP, S100A8, GPRC5A, DNAJB1,
DDIT4, C1QB, RGS4, MAT2A, TBC1D4, CTNND1, FABP7, EMP1, BASP1, MAP3K4, KRT7, PNP, CCL4, CHERP, KRT13, HSPA1A, C1QA, TSKU, SYNE3, TXLNA, HAS2, CXCL13, TUBB2A, SNX11, S100A7,
RNMT, CBR3, RIN2, LRIG1, CEACAM5, ZBTB18, KLHL21, MIR22HG, PIP, LY6D, NUP62
